ADGRE1
Homo sapiens, Harmonizome dataset LINCS L1000 CMAP CRISPR Knockout Consensus Signatures

adhesion G protein-coupled receptor E1 (NCBI Entrez Gene Database, 2015)

Link: https://ncbi.nlm.nih.gov/gene/2015
Set type: gene perturbation
Association: gene-gene associations by differential expression of gene A following perturbation of gene B
Measurement: gene expression by L1000 assay

Increased expression (248):
HSPB1, HSPB8, TCIM, AKAP12, CHAC1, GBP2, CD40, CYP4B1, VWF, MAGEA3, SSBP2, HSPA1A, CAV1, GNG11, GPNMB, CXCL9, ADH1B, IGF2BP3, NEBL, WARS1, CFD, TGM2, TNNC1, TFPI2, ARG2,
ANXA1, GRK5, ADGRG2, SYNM, ALDH1A1, MGLL, CRYAB, SIK1, UCP2, OSR2, ATF3, CHGB, LGALS3BP, NLGN4X, SLC39A8, IRS2, FGFR1, EGFL6, ASS1, CAV2, L1CAM, LAMP3, MATN2, PDZD2, PRAME,
ANXA3, FABP4, IFI16, GPX3, CXCL11, LIMCH1, NEFH, HBEGF, KRT7, ID1, ACTG2, EEF1A2, OGN, OXTR, SERPING1, MAL, VLDLR, FBXO11, RGS13, MAGEA12, ADGRL2, C1QB, S100P, KLHL41, TAP1,
EIF2AK3, STC1, PODXL, TIMP2, TRIB3, FXYD5, FOSB, SCGB1A1, SAMD4A, C7, TUBB2B, GPRC5B, PCSK1, MMP10, NR4A2, PLCB4, SLC18A1, CPE, FOXO1, CLDN5, CXCR4, SLC12A2, TARS1, TIMP4, ARNT2,
MTUS1, EPB41L3, PPP1R15A, SFRP1, ZFP36L1, CYP1B1, PDE10A, DST, FHL1, NIT1, DROSHA, CDR2L, MBOAT7, CITED2, PIR, RPS6KA2, NAV2, TFF1, ACKR1, ATP6AP1, RND3, LAMB1, FZD10, CXCL13, NBEA,
WT1, ATP1A2, FZD2, HMGA1, NES, TMEM100, RAB13, CDH5, MNAT1, STX4, RGCC, EDN3, MLF1, ALOX5, DES, CHN1, VEGFA, GBP1, DCHS1, MAGEA11, MKNK2, PSMD5, CALCRL, ITGA3, DEDD,
HSPH1, BTBD3, PCGF2, HNRNPH3, CYP24A1, AIM2, TENT5A, PTPRM, KIF23, TNNT1, NUDT9, MSLN, NID1, FABP6, ADAR, FGF2, STON1, BCAT1, CXCL10, VSIG4, BLTP2, ROBO1, BMP2, ADAMTS1, RFC2,
ACTA1, GARS1, CDKN1A, CTTN, DKK2, NAV3, MID1, MMP3, MYOT, FGFR2, SGCE, UBR4, SRD5A1, GRB7, TAC1, MX1, FAM114A1, IDO1, PPARG, CSRP1, SLC2A6, PTHLH, ITIH5, ANOS1, SYBU,
CLU, ZHX2, TRIB1, TENT4A, DYRK2, ZYX, ATP2A2, LASP1, MT1M, STK10, COPA, NUPR1, MDK, AKR1B1, PSAP, ASNS, SHCBP1, MEOX2, CDV3, SST, NPR1, GALNT7, BMP6, MUC16, LPCAT1,
TIMP1, PFKFB3, TACC2, EML1, DAXX, IL15, BTN3A3, IFI44, TNFAIP2, PAM, HSPA4, XPNPEP1, DPT, SASH1, USP9X, EDF1, B4GALT5, CXCL1, TMEFF1, SLC43A3, DMTF1, MMP2, HNRNPA1

Decreased expression (249):
FGFR3, S100A2, CXCL14, KRT5, SFN, IGFBP5, HOPX, KRT6B, KRT6A, SPRR1B, LTF, KRT23, ADO, SIRT3, NRGN, PI3, SERPINA1, CA2, KRT17, KRT16, S100A7, ENC1, DNAJA3, NUSAP1, DSP,
SPINK2, S100A8, CD9, LYN, SERPINB5, FN1, FAM162A, NUDT11, AFP, BBOX1, KRT14, POLE2, RPA3, SLC47A1, CALML3, AHSG, APOA2, GJA1, FST, TPSAB1, SPINK5, CTSV, CHI3L1, APOM, NDUFB6,
LST1, SPRR1A, THY1, GGH, SERPINI1, NINJ2, TMEM38B, TRIB2, SATB2, ENPP4, SH3BGRL, RCAN1, GLUD1, TACSTD2, NPY1R, INHBA, PKP3, TMEM14A, MAGT1, SPINK1, CRYL1, BEX1, IKZF1, LAMP5, FAAH,
THBS1, OSBPL8, BGN, AGT, LSR, CCND2, SLC46A3, PPIF, MPC2, PDZK1IP1, AKR7A3, COX7A2, SLC16A1, RNF128, LAMP2, PFKL, OAT, ITIH2, MMP9, GJB1, ARG1, SOX9, AREG, LORICRIN, TSNAX,
CD84, H2AC25, LGALS2, EPHA4, TIMP3, VCAM1, MAPT, ECI1, S100A9, ARSL, MXRA8, KLK5, TCF4, TTR, LEF1, VTCN1, ANXA5, ACAT2, CDSN, AMBP, CA12, PBLD, AMDHD2, KRT1, MMP11,
PPBP, AK4, PCLAF, SELENOP, ACAA2, KLK7, IMPA2, KRT2, IPO13, ATP11B, ITGBL1, PLXNC1, CASP2, BPI, ASGR2, EAPP, ITGB7, CHPT1, PAH, CRIP2, NPRL2, IL17RB, CYCS, PDPK1, ADK,
HIGD1A, PECR, HLA-DRB1, ADSS2, AKAP7, F12, EPAS1, SLC25A14, JCHAIN, KRT10, HCRTR1, DCXR, SLC26A2, ATP10A, SLC15A2, HNRNPL, ZBTB18, A1CF, PLAU, MCOLN1, SEC23A, CAMK2N1, NDN, F3, SC5D,
ARL6IP1, TMEM126B, GATM, EVL, NPEPL1, JAG2, PSMD10, HTRA1, PRKCB, ECI2, TSPAN5, MFGE8, AP3S1, TIMM8B, ACSM3, PTK2B, SELL, VAV3, GLO1, SAR1B, ASF1A, MYBL1, GUCY1A1, MICAL2, RAB20,
PRSS3, FABP1, COMP, LRRC15, FTCD, KRAS, DPP4, DDN, CDH1, DCT, SERPINF2, SKP1, ISOC1, SPRR2B, FARP1, TM2D3, HBB, LDLRAD4, ACADM, SERPINA3, IL1RN, TMEM63A, CKAP2, AMD1, FCN1,
LSP1, SELENOF, LPAR1, TCEAL1, COL11A1, PAM16, GSTO1, GNG10, GPER1, ALB, SMYD3, RGS4, MST1, AKR7A2, SDC4, PF4, EIF5A, KHK, RORA, RAB40B, SSBP1, GTF2A2, PDGFRB, SERINC5
